Organism: Homo sapiens
Source: Enrichr library LINCS L1000 Chem Pert
Set type: genes differentially expressed after treatment with a drug or compound
Resource: https://clue.io/

Up-regulated or higher (59):
- AARS1 (alanyl-tRNA synthetase 1)
- ADGRF5 (adhesion G protein-coupled receptor F5)
- ADRB2 (adrenoceptor beta 2)
- ANK3 (ankyrin 3)
- APOLD1 (apolipoprotein L domain containing 1)
- ASNS (asparagine synthetase (glutamine-hydrolyzing))
- ATF4 (activating transcription factor 4)
- CBS (cystathionine beta-synthase)
- CCN1 (cellular communication network factor 1)
- CD24 (CD24 molecule)
- CDC42EP3 (CDC42 effector protein 3)
- CHAC1 (ChaC glutathione specific gamma-glutamylcyclotransferase 1)
- CHI3L1 (chitinase 3 like 1)
- CTSH (cathepsin H)
- CYBB (cytochrome b-245 beta chain)
- DACH1 (dachshund family transcription factor 1)
- DAP (death associated protein)
- DDAH1 (dimethylarginine dimethylaminohydrolase 1)
- DDAH2 (DDAH family member 2, ADMA-independent)
- DKK1 (dickkopf Wnt signaling pathway inhibitor 1)
- EIF4EBP1 (eukaryotic translation initiation factor 4E binding protein 1)
- ELF5 (E74 like ETS transcription factor 5)
- FBP1 (fructose-bisphosphatase 1)
- GADD45A (growth arrest and DNA damage inducible alpha)
- GIMAP4 (GTPase, IMAP family member 4)
- GRB10 (growth factor receptor bound protein 10)
- IDS (iduronate 2-sulfatase)
- IFI44 (interferon induced protein 44)
- IFI44L (interferon induced protein 44 like)
- IFI6 (interferon alpha inducible protein 6)
- ISG15 (ISG15 ubiquitin like modifier)
- ITGBL1 (integrin subunit beta like 1)
- ITPR2 (inositol 1,4,5-trisphosphate receptor type 2)
- MAFB (MAF bZIP transcription factor B)
- NAV2 (neuron navigator 2)
- NEAT1 (nuclear paraspeckle assembly transcript 1)
- NEBL (nebulette)
- NUPR1 (nuclear protein 1, transcriptional regulator)
- OAS2 (2'-5'-oligoadenylate synthetase 2)
- P4HTM (prolyl 4-hydroxylase, transmembrane)
- PCK2 (phosphoenolpyruvate carboxykinase 2, mitochondrial)
- PHLDA1 (pleckstrin homology like domain family A member 1)
- PLK2 (polo like kinase 2)
- PPFIBP2 (PPFIB scaffold protein 2)
- PPP1R3C (protein phosphatase 1 regulatory subunit 3C)
- PYCR1 (pyrroline-5-carboxylate reductase 1)
- RGS5 (regulator of G protein signaling 5)
- RND3 (Rho family GTPase 3)
- SEC14L1 (SEC14 like lipid binding 1)
- SH3BP4 (SH3 domain binding protein 4)
- SHMT2 (serine hydroxymethyltransferase 2)
- SLC7A1 (solute carrier family 7 member 1)
- SLC7A11 (solute carrier family 7 member 11)
- SORBS2 (sorbin and SH3 domain containing 2)
- TRPS1 (transcriptional repressor GATA binding 1)
- TSC22D3 (TSC22 domain family member 3)
- VEGFA (vascular endothelial growth factor A)
- WIF1 (Wnt inhibitory factor 1)
- XAF1 (XIAP associated factor 1)

Down-regulated or lower (52):
- AEBP1 (AE binding protein 1)
- AKAP12 (A-kinase anchoring protein 12)
- ALDH1A3 (aldehyde dehydrogenase 1 family member A3)
- ALOX15B (arachidonate 15-lipoxygenase type B)
- APOD (apolipoprotein D)
- ATP1B3 (ATPase Na+/K+ transporting subunit beta 3)
- C1R (complement C1r)
- C3 (complement C3)
- CAV1 (caveolin 1)
- CDH3 (cadherin 3)
- CDKN2C (cyclin dependent kinase inhibitor 2C)
- CLCA2 (chloride channel accessory 2)
- COL15A1 (collagen type XV alpha 1 chain)
- CTSK (cathepsin K)
- DLD (dihydrolipoamide dehydrogenase)
- DSP (desmoplakin)
- FABP4 (fatty acid binding protein 4)
- FABP7 (fatty acid binding protein 7)
- FLRT2 (fibronectin leucine rich transmembrane protein 2)
- GAS1 (growth arrest specific 1)
- GLDC (glycine decarboxylase)
- GNA15 (G protein subunit alpha 15)
- GPX3 (glutathione peroxidase 3)
- GYPC (glycophorin C (Gerbich blood group))
- HILPDA (hypoxia inducible lipid droplet associated)
- ID2 (inhibitor of DNA binding 2)
- INAVA (innate immunity activator)
- INPP4B (inositol polyphosphate-4-phosphatase type II B)
- ME1 (malic enzyme 1)
- MSMB (microseminoprotein beta)
- MUC16 (mucin 16, cell surface associated)
- NID2 (nidogen 2)
- PLA2G2A (phospholipase A2 group IIA)
- PPARG (peroxisome proliferator activated receptor gamma)
- PRKAR2B (protein kinase cAMP-dependent type II regulatory subunit beta)
- PTGDS (prostaglandin D2 synthase)
- RARRES2 (retinoic acid receptor responder 2)
- RRM2 (ribonucleotide reductase regulatory subunit M2)
- S100A7 (S100 calcium binding protein A7)
- S100A8 (S100 calcium binding protein A8)
- SERPINA3 (serpin family A member 3)
- SERPINE2 (serpin family E member 2)
- SERPINF1 (serpin family F member 1)
- SOD2 (superoxide dismutase 2)
- SPON1 (spondin 1)
- TFPI2 (tissue factor pathway inhibitor 2)
- TFRC (transferrin receptor)
- TGFBR2 (transforming growth factor beta receptor 2)
- TIMP4 (TIMP metallopeptidase inhibitor 4)
- TNC (tenascin C)
- TNFAIP3 (TNF alpha induced protein 3)
- TUBB6 (tubulin beta 6 class V)

Gene list: LJP005 HCC515 24H-CP466722-3.33
